tremorine-6273
Homo sapiens, Harmonizome dataset CMAP Signatures of Differentially Expressed Genes for Small Molecules

Set type: small molecule perturbation
Association: gene-small molecule associations by differential expression of gene following small molecule perturbation
Measurement: gene expression by microarray

Increased expression (100):
- SLC4A4 (solute carrier family 4 member 4)
- ZSCAN12 (zinc finger and SCAN domain containing 12)
- PAX5 (paired box 5)
- MAP4 (microtubule associated protein 4)
- NF1 (neurofibromin 1)
- RAD51B (RAD51 paralog B)
- ONECUT2 (one cut homeobox 2)
- MAPK8IP3 (mitogen-activated protein kinase 8 interacting protein 3)
- MBD2 (methyl-CpG binding domain protein 2)
- FRMD4B (FERM domain containing 4B)
- VPS13D (vacuolar protein sorting 13 homolog D)
- GSTCD (glutathione S-transferase C-terminal domain containing)
- SEMA6B (semaphorin 6B)
- DHRS12 (dehydrogenase/reductase 12)
- MXD3 (MAX dimerization protein 3)
- MBNL2 (muscleblind like splicing regulator 2)
- FLJ11710
- ZFP36L2 (ZFP36 like 2 zinc finger CCCH-type)
- DTX2P1-UPK3BP1-PMS2P11 (DTX2P1-UPK3BP1-PMS2P11 readthrough, transcribed pseudogene)
- LRRC8B (leucine rich repeat containing 8 VRAC subunit B)
- BICDL1 (BICD family like cargo adaptor 1)
- MEAK7 (MTOR associated protein MEAK7)
- CA1 (carbonic anhydrase 1)
- INPP5B (inositol polyphosphate-5-phosphatase B)
- ZBTB48 (zinc finger and BTB domain containing 48)
- GRM1 (glutamate metabotropic receptor 1)
- MACF1 (microtubule actin crosslinking factor 1)
- AGFG2 (ArfGAP with FG repeats 2)
- FBXO40 (F-box protein 40)
- CHST5 (carbohydrate sulfotransferase 5)
- DOK4 (docking protein 4)
- PTPN1 (protein tyrosine phosphatase non-receptor type 1)
- ZCWPW1 (zinc finger CW-type and PWWP domain containing 1)
- ETS2 (ETS proto-oncogene 2, transcription factor)
- SOSTDC1 (sclerostin domain containing 1)
- PDLIM5 (PDZ and LIM domain 5)
- SLC19A1 (solute carrier family 19 member 1)
- PLXNA3 (plexin A3)
- BTF3P11 (basic transcription factor 3 pseudogene 11)
- ARHGEF17 (Rho guanine nucleotide exchange factor 17)
- FGF2 (fibroblast growth factor 2)
- FRMD1 (FERM domain containing 1)
- ZNF254 (zinc finger protein 254)
- POFUT1 (protein O-fucosyltransferase 1)
- BTG4 (BTG anti-proliferation factor 4)
- PTMS (parathymosin)
- ALDH1B1 (aldehyde dehydrogenase 1 family member B1)
- DVL3 (dishevelled segment polarity protein 3)
- TMT1A (thiol methyltransferase 1A)
- PIGQ (phosphatidylinositol glycan anchor biosynthesis class Q)
- PLSCR3 (phospholipid scramblase 3)
- NAAA (N-acylethanolamine acid amidase)
- PBX2 (PBX homeobox 2)
- MXD4 (MAX dimerization protein 4)
- WFDC2 (WAP four-disulfide core domain 2)
- APC (APC regulator of Wnt signaling pathway)
- GATA4 (GATA binding protein 4)
- MST1 (macrophage stimulating 1)
- NCDN (neurochondrin)
- ITPKB (inositol-trisphosphate 3-kinase B)
- NADK (NAD kinase)
- ZNF589 (zinc finger protein 589)
- PTK6 (protein tyrosine kinase 6)
- CYLD (CYLD lysine 63 deubiquitinase)
- CACFD1 (calcium channel flower domain containing 1)
- NFE2L3 (NFE2 like bZIP transcription factor 3)
- SLC48A1 (solute carrier family 48 member 1)
- CSE1L (chromosome segregation 1 like)
- FYB1 (FYN binding protein 1)
- EPB41L1 (erythrocyte membrane protein band 4.1 like 1)
- QKI (QKI, KH domain containing RNA binding)
- KRT13 (keratin 13)
- DBF4B (DBF4B-CDC7 kinase regulatory subunit)
- RAD50 (RAD50 double strand break repair protein)
- PDE3B (phosphodiesterase 3B)
- CABP2 (calcium binding protein 2)
- SLC25A16 (solute carrier family 25 member 16)
- TAT (tyrosine aminotransferase)
- SLC12A8 (solute carrier family 12 member 8)
- RETREG1 (reticulophagy regulator 1)
- ZC3H7B (zinc finger CCCH-type containing 7B)
- PRICKLE3 (prickle planar cell polarity protein 3)
- KLHL28 (kelch like family member 28)
- NIPAL2 (NIPA like domain containing 2)
- PLEKHM2 (pleckstrin homology and RUN domain containing M2)
- GDPD5 (glycerophosphodiester phosphodiesterase domain containing 5)
- ST3GAL5 (ST3 beta-galactoside alpha-2,3-sialyltransferase 5)
- TADA3 (transcriptional adaptor 3)
- RPS6KA2 (ribosomal protein S6 kinase A2)
- WIZ (WIZ zinc finger)
- LILRB2 (leukocyte immunoglobulin like receptor B2)
- ARHGEF10 (Rho guanine nucleotide exchange factor 10)
- LEF1 (lymphoid enhancer binding factor 1)
- PDE4DIP (phosphodiesterase 4D interacting protein)
- HIC2 (HIC ZBTB transcriptional repressor 2)
- ICAM1 (intercellular adhesion molecule 1)
- TBX6 (T-box transcription factor 6)
- DMPK (DM1 protein kinase)
- JAK3 (Janus kinase 3)
- MECR (mitochondrial trans-2-enoyl-CoA reductase)

Decreased expression (97):
ACTR8 AMDHD2 ARMC6 BAK1 CBR3 CCDC85C CCDC88C CDC37 CHST11 CLUHP3 COL4A5 CYP27B1 DDX31 DGKD DNMBP EDC4 EHHADH EIF5A2 ELOVL4 EPB41L5 FAM114A1 FANCF FBXL2 FGGY FLT4
FOCAD FOSL1 FOXRED2 GABPB1-IT1 GADD45G GATB GLCE GUSBP3 H2AC17 H2BC4 HOOK1 HPSE IER3IP1 IFT81 KDM5C KPTN KYAT1 LAMB3 LIN7B LOC202181 LRP3 LRRC8E LY6G5C LYRM9 MAGEH1
MAP3K2 METTL25B MINDY1 MTRF1 NDE1 NECAB3 NHLRC2 NME6 OR7E47P PCOLCE2 PDZRN3 PIM2 PRKAB2 PTDSS2 RABL3 RANGRF RAP1GAP2 RBM42 RFTN1 RGS17 RGS19 RINT1 RNF126P1 RPRD2 SAMHD1
SECTM1 SGTA SH2D4A SLC41A3 SOBP SUV39H2 TAF1A TCTA TDRD1 THNSL1 TRAF6 TRMU TSPYL2 TULP4 ULBP2 WLS ZBTB25 ZMYM1 ZNF654 ZNF668 ZNF747 ZNF770
